# LJP009 HCC515 24H-PD-0325901-0.04

Organism: Homo sapiens
Source: Enrichr library LINCS L1000 Chem Pert
Set type: genes differentially expressed after treatment with a drug or compound
Resource: https://clue.io/

Up-regulated or higher (55):
FADS1, SCNN1A, CYP4B1, AKR1C2, WFDC2, S100A14, MSMB, RETREG1, QPRT, S100A10, ARL6IP5, SLPI, ATP6V0E1, GDE1, SEMA6A, AHNAK, SCGB1A1, PBX1, SCARB1, ZC2HC1A, DDX3Y, TNNT1, SQLE, IDH1, ERBB2,
RBM47, EGFL6, HSPB1, ZNF274, MAGED2, NELL2, CREB1, SDHC, LCN2, CYP1B1, SYBU, EPHB2, AOPEP, KIAA0232, LXN, CARMIL1, ALDH3B1, TSC22D3, RPS4Y1, ME1, FXYD3, KDM5D, CAPN1, NLGN4X, EIF1AY,
SLC39A6, VAT1, PLCB4, TM7SF2, TNNC1

Down-regulated or lower (51):
- SMC1A (structural maintenance of chromosomes 1A)
- SRGN (serglycin)
- NRN1 (neuritin 1)
- CLEC2B (C-type lectin domain family 2 member B)
- CXCL9 (C-X-C motif chemokine ligand 9)
- WARS1 (tryptophanyl-tRNA synthetase 1)
- TEX30 (testis expressed 30)
- XIST (X inactive specific transcript)
- HLA-DPA1 (major histocompatibility complex, class II, DP alpha 1)
- LYZ (lysozyme)
- ELANE (elastase, neutrophil expressed)
- PTPRZ1 (protein tyrosine phosphatase receptor type Z1)
- PRG2 (proteoglycan 2, pro eosinophil major basic protein)
- NT5E (5'-nucleotidase ecto)
- APOD (apolipoprotein D)
- STC1 (stanniocalcin 1)
- CXCL12 (C-X-C motif chemokine ligand 12)
- SPRED2 (sprouty related EVH1 domain containing 2)
- MAFF (MAF bZIP transcription factor F)
- IER3 (immediate early response 3)
- SLCO4A1 (solute carrier organic anion transporter family member 4A1)
- ZNF395 (zinc finger protein 395)
- SULF1 (sulfatase 1)
- DUSP6 (dual specificity phosphatase 6)
- PHLDA1 (pleckstrin homology like domain family A member 1)
- HYOU1 (hypoxia up-regulated 1)
- HOPX (HOP homeobox)
- FST (follistatin)
- APOE (apolipoprotein E)
- PTX3 (pentraxin 3)
- EIF1AX (eukaryotic translation initiation factor 1A X-linked)
- PRSS3 (serine protease 3)
- CLC (Charcot-Leyden crystal galectin)
- PDE4B (phosphodiesterase 4B)
- STX1A (syntaxin 1A)
- CHIC2 (cysteine rich hydrophobic domain 2)
- AZGP1 (alpha-2-glycoprotein 1, zinc-binding)
- ANXA10 (annexin A10)
- PHLDA2 (pleckstrin homology like domain family A member 2)
- FOSL1 (FOS like 1, AP-1 transcription factor subunit)
- MYBL1 (MYB proto-oncogene like 1)
- PLAUR (plasminogen activator, urokinase receptor)
- MICAL2 (microtubule associated monooxygenase, calponin and LIM domain containing 2)
- EIF5A (eukaryotic translation initiation factor 5A)
- HPGD (15-hydroxyprostaglandin dehydrogenase)
- CXCL8 (C-X-C motif chemokine ligand 8)
- HLA-DRA (major histocompatibility complex, class II, DR alpha)
- CDC20 (cell division cycle 20)
- SFRP1 (secreted frizzled related protein 1)
- HBEGF (heparin binding EGF like growth factor)
- SPRY2 (sprouty RTK signaling antagonist 2)
